BRD-K00773626
Homo sapiens, Harmonizome dataset LINCS L1000 CMAP Chemical Perturbation Consensus Signatures

Set type: small molecule perturbation
Association: gene-small molecule associations by differential expression of gene following small molecule perturbation
Measurement: gene expression by L1000 assay

Increased expression (157):
APP, CXCL1, CXCL6, B4GALT3, MMP1, CXCL2, TNKS, SYNE1, STIM1, VEGFC, TOMM70, PPIE, ATP2C1, PLA2G15, FYN, MMRN1, LARP6, NBAS, BMP2, CSF1, GTF2E2, RGS16, TPST2, ACTR1A, ITGAL,
ADD1, C1QTNF1, BNIP3, SLCO4C1, SETX, ENTPD7, TFIP11, SF3A2, ANKRD13C-DT, RNMT, S100A6, ARL2, CALCOCO1, ATG101, SERPINE2, PPFIBP1, MMP3, RERE, TAF5, RALY, RAP1GAP, KCTD13, CLTA, VCAM1, SELP,
CSRNP2, LCN2, RBPMS, FBXO28, CLEC3B, DVL2, CXCL8, UROD, ABI3BP, GP1BA, SIX2, CTNS, MIER2, HMCES, HDAC5, RNF187, KLHL24, SRD5A1, UGCG, DPF2, TOMM34, CEMIP2, BCL2, JARID2, PPP4R2,
KIAA0930, TNIP2, HBBP1, LAMP2, IL24, PLEKHF1, BPGM, SKIC2, NR4A1, COL6A2, DPM3, RNPS1, GLG1, EZH1, PITPNC1, CCDC81, MICU1, FAM117A, RPS6KC1, DIABLO, PRKAB1, ATP6V0A1, HOXC10, TTC38, PROM1,
UBE2L6, PRAF2, MMP9, SRPX, ZSCAN18, DEPP1, PCSK7, CETP, ZC3H12A, VGLL4, S100A8, AGO3, CHUK, PRSS8, ADD2, FOXO3, PIK3CB, NUDCD3, USP21, ERLIN1, SACM1L, PLEKHB2, SELENBP1, CSF2, NAV3,
GBA1LP, REN, TNFAIP3, RUBCN, SARAF, RRBP1, MAPKAPK2, NISCH, CHMP7, LUZP1, TBPL1, SPAG6, PLEKHO2, LIFR, TCEA2, CHFR, ARMCX1, COL6A1, TATDN2, GTF3C1, CD5L, EIF4G3, CISD1, IL12RB2, TPST1,
UBR4, POFUT2, TUBA1A, KLF13, CCL21, LCK, ZNF580

Decreased expression (198):
UGP2, UNC45A, SFMBT1, MRPL19, FDX1, NSA2, SSBP1, RPS26, VDAC1, ATP5MC3, ERC2, SKIC8, RPL15, NPM1, SRSF7, EIF3J, ZNF207, B3GNT3, BTF3, RALB, ZNF493, NUDT9, RNASEH1, FCF1, CENPN,
DMAC2L, HNRNPF, CD80, SDHB, HNRNPK, AMZ2, EEF1B2, RPP14, GNL3, RXYLT1, PSMD7, AOPEP, B4GALNT1, MST1R, ZNF551, ZBTB25, PCDH8, RAD51C, ATP5PD, MRPL33, KIF23, NOL8, ZFHX4, MMADHC, ZNF529,
SPINT3, TBR1, EXOSC8, PTPRO, AP4S1, TIMM8B, TDRD3, SDHD, EIF3H, AKT1, COQ2, UBE2V2, UQCRFS1, VAV2, EIF2S1, SUCLG2, KIF24, LYRM2, GLTP, TOMM22, SCAF11, PDS5B, TESC, KHDRBS2, ZNF804A,
SELENOT, CARD14, METTL5, PTAFR, ELOVL2, SNHG20, ATP2B2, EIF5, RAB1A, OSGEP, EPHB4, PRKRA, RPL24, CATSPERB, CHAF1B, GABRA5, IER3IP1, ZNF426, CCNC, CTNNB1, EXD3, PUS7, TIGAR, GLRX3, PSMA5,
CAMK2A, SET, KDM4B, UBA3, ZC3H15, SIRPA, IGFLR1, RREB1, TLK1, ARPC3, ZC3H7A, DLD, FAAP24, GLI1, DNAJA2, PSMA3, EIF2S2, SEC23A, MRPL57, CYP3A5, MRPS7, HINT1, MRPL13, COQ3, OLR1,
VENTX, MAT2B, EYA2, C11orf58, MDH1, COMMD10, ZNF536, MYO5C, MRPS18B, CCT8L2, UNC119, ATP5F1C, CACNA1D, BPNT2, CNIH1, NFIB, STARD13, LINC01260, CYP21A2, MBD2, TSPAN6, KRT83, RFC2, SERINC5, RPS8,
NHERF4, CASZ1, THOC7, PGAP1, ARPC5, NCAPG2, NR6A1, XYLB, R3HDM2, AKAP1, PADI3, NUBPL, PPCS, PDSS1, RABEPK, NFYB, COL10A1, CARHSP1, RMND1, DDX46, VAPB, LARGE1, GEMIN2, RPS3A, FAS,
DCK, SLC31A2, ALG5, MRPS28, RPL10A, PAQR4, CZIB, POLR2K, FH, TMA7, NEK3, SPCS1, HLA-DPA1, OSGEPL1, CRISP1, ZKSCAN7, MMP11, RPL21, NOD2, RFPL1S, UGGT2, RIOX2, PILRA
